Organism: Homo sapiens
Source: Harmonizome dataset NIBR DRUG-seq U2OS MoA Box Gene Expression Profiles
Set type: drug perturbation
Association: gene-drug perturbation associations by differential expression of gene following drug perturbation
Measurement: gene expression by RNA-seq

Decreased expression (1):
- SEPTIN6 (septin 6)

Gene list: BC-97-SZ42_1uM
Dose=1uM, (R)-N-(3-methoxy-4-(4-methyl-1H-imidazol-1-yl)phenyl)-4-methyl-2-phenyl-2,3,4,5-tetrahydropyrido[3,2-f][1,4]oxazepin-8-amine, Known Gamma secretase modulator targeting PSEN2 (Novartis, 49820856)
Link: https://pubchem.ncbi.nlm.nih.gov/compound/49820856
